Set: GSE193258,GSE193259 5 V 1 OSIMERTINIB HUMAN
Species: Homo sapiens
Database: Enrichr library RummaGEO DrugPerturbations 2025
Study: GSE193258, GSE193259
Set type: genes differentially expressed after treatment with a drug or compound
Resource: https://rummageo.com/

Up-regulated or higher (880):
ACD, TNKS, MMP24OS, ZNF324B, GDF5, LRIG1, KLHL4, ADGRD1, PCDHA13, SSBP2, KIZ, ZNF667, KCNK15, DIRAS1, BBS12, PRRX1, MPG, TTBK2, SPAG17, ZNF283, SHH, RGS6, DAPK2, MAP1LC3B, EXOC5,
LHPP, P3H2, F2RL3, POGZ, ARHGAP4, UTRN, VMAC, BICC1, XAF1, OXA1L, GLP2R, CT45A5, CFH, PAPSS2, SDC2, WDR11, ZNF577, TRIM4, DNAH11, LZTR1, ANXA1, AGA, RIPK1, PCDHB14, SRRD,
GREB1, TGFB2, ABCC4, ECM1, SEMA3E, CPE, ACSM3, PCDHB16, VASH1, YTHDF3, TSC2, TXNDC16, CT83, FXR2, HSPB6, DNAAF9, FERMT2, PCDHB9, SMPX, ESYT3, TIMP2, PSMB9, ADRA2C, QTRT1, PCDHB15,
KIAA0586, ATG2B, CACNA1B, SLC5A9, RAB32, CECR2, PCDHA12, BTN3A2, KANK2, CT45A8, ISM2, RING1, PIK3IP1, BTRC, ECHDC3, CCND2, CRLS1, ZNF44, ZNF626, ADPRM, ARMCX3, DIXDC1, PPIL2, EVI5, CARS1,
CPA4, UBA7, BSN, MINK1, RORA, GOLGA8T, ZNF135, EBI3, DRC3, TNRC6C, IFI30, PREX1, FAM220A, TMEM260, ZNF266, ARHGAP24, BDH2, MAP6, APOL6, PALS1, C1orf216, ALDH1L2, TSPYL2, SYNPO, LZTS2,
PABIR1, PGM2L1, DNAJA4, SEMA3A, PJA2, ADCY9, HOXD4, PCNX4, SYT12, RTL5, LMNB2, RSPRY1, SAMD9L, AHR, DYNLT2B, ART5, ADAMTS2, RBMS3, GSTO2, ZMAT3, CGGBP1, PPM1K, PPP3CA, CTSA, C19orf81,
ZEB2, PCDHA4, PCDHGA2, MTCL1, HCN4, TSPEAR, SPMIP4, HECTD2, USP9X, TMEM255B, AFF4, ZNF528, TBC1D9, DCAF4, DUSP8, CTNNA1, LRRC14B, PLPP1, SYNJ2BP, KCNJ1, LRRC27, ZRANB1, MAVS, EGLN1, ZNF608,
EIF4E3, IQSEC2, MTURN, MAPK1IP1L, EMP3, GLIS3, IFIT1, RFX5, SNX21, TTYH2, APOOL, SOX12, KIDINS220, CCDC74A, KDM4B, PDE2A, BTN3A1, SHCBP1L, ATP8B2, CIMAP1C, CIMAP1D, GABARAP, ZNF584, HIC1, PCDHA8,
HPS1, PLPP6, KALRN, PDE5A, TBL1X, AOX1, MZF1, SEPTIN6, BCL3, GLRX3, NBPF10, KDM6B, KRTAP5-1, BMPR1A, INPP5J, NRSN2, HOXD3, SPPL2B, DENND2B, DYNLT3, FBXO39, BPHL, MAP3K6, NR3C1, EFCAB8,
CKMT1A, APOL1, ZNF91, PSMB8, DYRK1B, NHLRC1, GALNT18, BBS2, TBC1D20, WDR35, PNPLA7, XKR3, BCKDHB, GDPD5, AS3MT, SFXN3, ZC3H6, PCSK1N, USP28, COL27A1, PPARGC1A, PPP1R3F, CARD16, COL12A1, MTMR9,
PIK3R5, DVL2, KLHDC2, F2R, PTCD3, CFL2, PDZD8, HLA-A, SUSD2, ZBTB47, ZEB1, PARP11, LRRC56, HLTF, FYRD1, HMGN5, ADGRA2, PIAS3, SOD2, ERICH2, DTD2, CALD1, ZNF429, OSTM1, CYB5B,
FOXN3, ARHGAP5, RAB9B, SMAD5, TRPC1, ISG15, HECTD1, FKBP5, ERAP2, GSTT2B, JMY, MFSD12, TLN1, TLE4, SMG6, MSI2, SETDB1, VPS35L, CDNF, TP53INP1, CKB, NCOR1, LYPLAL1, CEP250, DOK7,
ACOT9, ANXA6, P3H1, HPSE, GPR108, THBS3, GPSM1, SUSD4, CPLANE1, IL31RA, LRRC3, CFAP126, DTX3, BEX5, RRAGD, HLA-DMA, HLA-F, DMXL1, PON2, DNAH2, ARAF, SLC17A9, KITLG, GSTM2, LBHD1,
ZNF708, HEMK1, ZNF81, H2BC9, ZKSCAN1, SOS2, LGALS12, ZDHHC8, ZNF254, NF2, STX2, CACNA1A, CTSO, TFDP2, HLA-B, ZNF583, ZBTB44, MIER1, PCDHA6, ARHGEF25, ABCB7, AGPAT4, SYNRG, ITPR1, SFMBT1,
BMPR2, VTN, SEC23A, WASF1, FOXL2, DBH, CTSF, TPK1, TM4SF18, RABEP1, HIPK2, RPSA2, CAMK1, RNF175, SPTLC3, NMT2, GRN, SLC6A14, SNRPN, COPZ2, C5AR2, ZNF493, RAB40B, CACNG3, LRSAM1,
CCS, SLC22A3, LRRC4C, CT45A1, P2RX6, MYH10, LUM, GRIK4, ABCC6, OGA, ARL10, KIF12, ACSF3, TPST2, PTPRS, SUCLG2, STX16, ACVR1, CPQ, ZNF70, GPAT2, SLC6A16, TSKS, STOM, ABR,
TP53, PSTPIP2, SDC3, PFAS, TMOD2, TSNAXIP1, YWHAH, MYOZ2, KCNE4, ATP6AP2, GSTA2, MMP28, S100A6, PHETA2, NREP, MGAT5B, KIF27, ZFYVE1, COL21A1, SPATA6, RAB2B, LPIN3, SEL1L, POLI, LYST,
TOX4, ARMCX4, RPS6KA2, SKIC3, TSHZ2, BTN3A3, MTMR3, CACNA1H, IL32, RHOU, TGFBR2, SLC24A4, GAA, SLC7A8, FCGRT, ACAD8, DIP2C, MYBL1, NBEAL1, A1BG, MAP10, HORMAD1, CUX1, USH1C, BPIFB4,
FAN1, TYK2, KDM6A, MAP4, EPG5, HUWE1, CDKN2C, ZNF77, TAF9B, FAM50A, TRIM37, BFSP1, GAL3ST3, H2AC11, B3GNT9, ERCC6L2, NLRC5, ARHGAP18, SYTL2, ZNF275, RAB6B, SMIM10, SNAI1, SNTB2, TSPYL4,
CCDC144A, ATF7IP2, CD40, HECW2, PSG3, FBXO25, MMP14, UBE2M, PTPN21, SLC5A4, SYT5, PCDHGB2, DNAJC16, SIGLEC1, C1QTNF1, SLC4A4, HTRA1, ZNF883, IFT172, APOBEC3G, ZNF442, WDR97, CCN5, SH3BGRL, NMRK2,
STK32A, TMEM106B, ARG2, GASK1B, PLXNA3, ABHD17A, ZNF558, ZBTB1, AHNAK2, MINDY1, MIMS2, GFRA1, STON2, PCNX1, ZNF737, MID1IP1, PRICKLE1, B2M, GMFB, QKI, LACTB, CT45A10, ATRN, TBC1D12, LIFR,
STYXL2, ZNF454, DHX58, CCDC102B, ZBTB8A, BMP1, EFCAB6, UHMK1, PRMT2, MCHR1, CDK6, GGT7, MOSPD1, ZDHHC2, SLC6A12, CCDC22, ZNF471, IFI6, DDO, DCUN1D4, CCDC88A, CILP2, RNF113B, TSPOAP1, DNAJB5,
ODAD2, RALGDS, SLC7A10, PRR5L, RNF115, UBAC1, FILIP1L, TUBA1A, STRN3, SH3PXD2B, BCL2L10, RTL8B, EFHC2, PCDHGB4, SRGAP2B, TMEM86A, HAUS4, FMOD, CCZ1B, IFIT3, NEXN, ZSWIM7, COL17A1, BLOC1S5, INTS6L,
MAOA, FAT4, FAM53B, PIM2, CCNB1IP1, HEATR5A, CNPY4, PCDHA3, PIK3C3, TNFSF9, HSPG2, CREBRF, PTPRG, GMCL2, KLHL28, C1QTNF5, ASNS, ZMYM3, PAPPA2, HOOK3, SLC1A4, MIPOL1, MCAM, ACTR10, C1D,
SGSM2, FKBP11, PPIP5K2, DMXL2, DENND5A, CAVIN2, AARS1, CNKSR3, EEF1A2, BRSK2, NME5, WDR81, ZP3, H3-7, MKX, TMEM230, CREB3L1, GJB7, BACE1, MIB1, BMP2, CCDC126, KIF26A, FAM171A1, SLFN12,
TMEM44, SRD5A1, HOMEZ, RFLNA, PCDHGA6, PROCR, ABCA7, GGA2, ROBO3, DOCK1, TCF7L1, NANOS3, ERAP1, CD70, PLA2G4C, BST2, FTO, PDGFC, PLEKHO1, IFFO1, DEFB1, CYP27A1, MSTO1, AOAH, ATP8B1,
PCDHGA3, CLTCL1, CFB, ZFYVE26, GLI3, PCBP3, C21orf91, ZBTB38, TFAP2A, ADM2, PARP14, NAA30, PDE1C, PCDHB7, DUSP22, STAT5A, VIM, PALM, CENPT, ULK2, SYT3, SELENBP1, TBCEL, SLFN5, TNXB,
GTF2IRD2B, TRANK1, SYT1, CYP4X1, ATP8B3, RBPMS, USP4, SMIM10L2B, SAMD9, PCBP4, LDHC, HIBADH, PROC, EVL, KDM2A, CCDC106, ST3GAL2, SLC13A3, PTEN, FTCD, LIX1L, SLC41A2, GRIPAP1, GRB10, SAT2,
PROS1, PHACTR4, FZD9, WDR13, CCDC87, PI4KA, GNPTG, HIP1R, RBM5, TUB, RGS11, ADGRG6, RHOBTB3, TMPRSS4, ST6GALNAC6, CASP7, CES2, ADAR, VPS26B, SYT7, CTIF, FLCN, AP5S1, SFTPA2, SNTA1,
WARS1, ZDHHC17, CNST, ANK2, AKR1E2, HLA-DMB, TTC33, MYLK, RPS27, TANGO6, ZNRF2, MOB3A, BCLAF3, MSRB3, GPC4, MEIOB, RFPL4AL1, ERVV-2, CHD8, DNAH5, CSRP1, ZNF426, YTHDC2, ARID5B, LLGL1,
CABIN1, CNTNAP1, CXADR, TNNI3, SKIC2, UNC93A, APBB1, NBPF15, USP11, CCDC159, ATM, NUDT13, UNC13B, KRABD3, ZFR2, TFPI, SPAG4, SH3BP2, HSD3B7, ZNF433, MED14, IGFBP7, BBS1, RPL26, ANTXR2,
XAGE1A, AJUBA, KCNAB2, EN2, C4A, GIPR, STEAP2, PAPLN, STX8, BCAT1, TTC3, MAP3K7CL, ATP11C, SMPD1, ZBED11, KLRC4-KLRK1, ZFP90, CERS4, PRKAB2, SMAD1, HEATR6, CFAP251, RNF216, PRAF2, ABCC10,
UBXN2B, MKNK2, KDM5C, ABRAXAS1, GXYLT2, OLFML2A, MAGED1, STXBP5, MSX2, RAP1GAP2, CAMK2D, TMX4, FANCF, NFIX, CAMSAP1, LURAP1L, MYCBP2, UBA1, SOAT1, PLEKHS1, RAB30, CLIC4, ZNF334, FGF13, STARD5,
DSPP, KLHDC8B, ADGRB1, WFDC10B, ARSJ, CCNI, ZKSCAN2, MICAL3, BCOR, HDX, KIF20B, ATF6, DLL1, SLC6A3, SPTSSA, EMILIN2, MCC, CSPG4, ENTREP1, ZNF446, NOP9, PCDHB3, ZSWIM6, SACS, NCKAP5L,
PEAK1, ALOX12, PLCE1, AP3S1, MAU2, DTX3L, ZBTB10, MTUS1, GLS2, ARHGAP17, SNX19, TTC28, AKIP1, NRIP3, DOCK4, RHOQ, PLEKHG4, NKX2-1, DIP2A, TPPP, TLCD5, KDM7A, SCCPDH, ZSCAN1, AKAP6,
MAN2B1, DYNC2H1, CEBPD, PGBD5, TNS2

Down-regulated or lower (1555):
ATP1A4, GCLC, UQCRFS1, CHRDL1, LRRC14, TMEM63A, PHTF1, MICALL1, MYO5C, FZR1, TRAPPC10, RELL2, ZNF473, NADK, EHBP1, PROM2, FARP2, LONRF3, FBXO41, SRCIN1, SOX13, KIAA0319, CDC42EP4, MRRF, CLMB,
KDM2B, CHRNA5, TOMM34, LRRC8B, ATP5ME, RAB38, CIMIP2C, TIMCC, AGAP1, IDS, NUDT22, TUBB4B, DNAJC5, UTP14A, MAGEA6, MAP7, NOP16, SUDS3, GLB1L3, PLPP2, PPP1R9A, SRP68, FOXE1, MRPL48, CSAG3,
PGP, CELSR1, TSPAN14, NCAM1, KLHL5, SPC25, OPA3, ORAI1, MMP15, NSMCE2, RPL22L1, HENMT1, CCT6A, MAGEB16, AGFG1, DDX59, BLVRB, HS3ST1, POLE4, DYRK4, RNF149, B3GNT3, CLDN7, PSMA5, DGKG,
NMNAT2, TMPO, COPS7B, MED30, TBC1D8, UTS2, GATA3, SLC35G2, PFN2, TCF7, PDCD5, PGM1, MAGEA9B, NSD2, HOXA1, COG3, ADGRA3, UBE2E2, TET3, NABP2, DMAC1, ZNG1C, CCND1, TNIP1, KLK5,
ANKRD27, HCAR2, UBASH3B, EGFL7, DESI2, SETD1A, NUP85, ARMC7, GGCT, UBE2V1, LSM4, CPAMD8, MRPS16, SCAMP2, BDH1, ATP5MF, ERGIC2, ANKS6, TMEM184B, RPS6KA4, ATP6V1C1, GSR, ILKAP, SNRPG, SND1,
TTLL4, UCHL1, DBNDD2, ARHGAP39, SULT1A2, HDAC1, TMEM62, CLTB, TBX2, MSL3B, TM7SF3, TATDN1, ARHGEF28, CUL2, CD9, RNF217, TOMM22, SLC7A11, FKBP4, EPHB6, SYNGR2, KCNC4, IFT25, CYRIB, GIGYF2,
PAGR1, NOTCH3, RASSF7, NPM1, SEC24C, DNAJC21, GALNT17, COX5A, GTF2A2, ING5, NRIP1, MCM9, DOK3, ITFG2, TMEM255A, ADGRL2, MAP2K1, CIP2A, FUBP1, MKRN3, ACOXL, JADE2, PTPRU, POMP, PRKD2,
PLXNA2, RPS17, COX6B1, SPINT2, CSTB, CD2BP2, MICB, RAB15, STK39, AK8, FHL2, RPF1, ADAMTS12, EML3, FUT3, DHX9, RPS26, PHF5A, RTKN, F12, CDKN2A, KAT8, DMWD, DNAJC10, DIS3L2,
SAMD12, DIO3, MAGEA2, CINP, DDX47, PHB2, ST3GAL1, RFC3, BRIX1, STK24, PPT1, STRN4, CCNE1, PMEPA1, UNC13D, ETV4, TPT1, EPCAM, CCNI, ATP5F1A, UGGT1, RBM17, FNBP1L, TRA2B, NUP62CL,
CXXC1, RNASE7, PCDHB16, H2AZ1, WNK2, ZWINT, STIL, NOVA2, MAP4K4, NDUFS5, MOB1A, ABTB2, RSL24D1, MYL5, KRTCAP3, PHC1, XRCC6, RRP36, PRKRA, KANSL2, NCAPG2, RPS27A, C12orf57, VGLL1, CHAC2,
MDH1, ARHGDIB, MED21, ADGRF1, DNAJB12, CAND1, RUMY2, SMYD2, PHLDA3, PTGES, PLEKHA7, ASB1, SLC9A2, PTAFR, PRMT6, ANXA8L1, TRMT112, MCM3, ECHDC1, PHF21B, GMPS, EIF2B2, RPL39L, PHLDB3, POPDC3,
TRAPPC3, RFC5, CARD19, NIFK, PUDP, RBMX2, MYEOV, RGCC, CLNS1A, NMT1, CLCN2, UBE2I, LEF1, SSBP1, TRAPPC9, UQCRH, JCAD, STARD10, TOMM5, NUDT1, GRIN2D, LIMCH1, VSIG10, HNRNPA3, PRIMPOL,
PGBD1, MTIF2, DRAM2, CERS1, PPP1R14C, ATIC, GJD3, CCNB2, PCNX3, GCLM, PPCDC, IL36RN, ATOX1, ATN1, HDDC2, WDR54, MED4, LSR, FBXO22, PODXL, NAA25, NXT2, BICDL2, EIPR1, HINT1,
KIF7, HOXB9, HSPH1, DERL1, YARS2, HOOK1, WNT11, CDC6, USP13, PRMT1, EMC2, PSMB2, RPL35A, SULT2B1, LYPD3, MACROH2A1, CCDC97, DYNC2I2, NR5A2, LSM3, PPCS, GRHL1, DTYMK, PPP2R2A, PUM3,
PTP4A2, CCNA2, SPATS2L, DNM1L, PRXL2A, GGA1, MYH14, ATAD2, PABIR2, HTATSF1, COL6A2, ATP2C2, PSMD10, SNRNP70, GTPBP3, PLCB4, PSIP1, BSPRY, EEF1D, RAD54L, YKT6, NOL12, GNAI3, ERCC1, PRKCD,
SLC9A8, ZNF34, PLAGL2, RAB11FIP4, CBX3, PRSS22, PNKP, TECR, ARF3, GMPPB, ARHGEF4, TSPAN17, TSC22D1, DLST, THEM6, KIAA1549L, MRPS15, SPNS2, NR0B1, PRSS12, DPH5, CCDC12, RAD54B, WDR77, TOR3A,
COPS8, PASD1, MBNL3, MRPL49, ADAM17, GAK, TPM3, LTBR, AFAP1L1, TIMM10, SLC20A1, TYSND1, PAF1, GRHL2, ETF1, SEC11A, SAP18, P2RY2, NIT2, ARHGEF1, CYP27C1, KREMEN2, PABPC4L, FOXM1, PTPN2,
PSMC4, PITRM1, LAP3, TSKU, CDC42EP1, TSPAN1, IFT52, SHB, PRPF38A, CTNNBIP1, PPP2R5C, USF2, RARG, ZDHHC3, PIR, LAMTOR5, NUDT5, WASHC5, CREG2, BORA, PPP2R2C, CIAO1, NASP, UBR5, CTDSPL,
NEBL, EIF3K, LACC1, HSPA14, PRKCH, UCKL1, SEPTIN2, TUBGCP3, MRPL58, KRT18, CDCA7L, GDAP2, DUT, SRBD1, ALDH1A3, ITGAM, ITPK1, PYCR3, CRY1, SGMS1, WDR17, GLYCTK, CENPX, ACBD6, DCLRE1B,
ARPIN-AP3S2, PSD4, SMAGP, SLC45A3, ZNF768, CMAS, PPP4R3B, IPO9, CYB5A, SF1, STRIP1, MCUR1, PPARG, CHST14, FBXO27, VPS28, COPZ1, FBLN1, POLR2F, AREL1, IRAK1, CENPW, PTK2B, FBL, ECH1,
UBE3C, STX18, BCL2L12, BCL2, SHKBP1, RCCD1, SF3B1, EHBP1L1, POGLUT3, CDK5, BIRC5, SNRPD3, RHOD, ARHGAP27, INA, NTAQ1, ERBB3, COL7A1, TOMM6, SRFBP1, GORASP2, DDX11, RTN4, ZNF707, LOXL1,
NGRN, CKAP4, PAK4, THAP12, NHSL1, GNG4, DYNC1I2, CLDN4, MGST2, LLGL2, KCNJ14, SDR42E1, NUDCD1, DUSP7, NDUFC1, PPP1R16A, CENPU, RPL18, PNPT1, RPL5, MRPL1, CXCL16, ZBTB12, DNAJB1, EFHD2,
PTPRM, UQCRB, SEM1, TSPAN2, PROSER1, ELOVL7, MARCHF9, HERC3, NDUFS6, MTX2, VANGL1, GABRA3, TUBA1C, SLC27A2, CENPN, BRI3BP, NPAS2, POLR2D, AQR, GTF2H2, DIAPH3, PCDHGA5, FOXK2, ANAPC16, PPIE,
ATP1B1, ARHGAP10, SLC25A30, GPR161, DVL3, WFDC2, CNOT3, NOL7, MRFAP1, DDX39B, AKTIP, TIGAR, PRPSAP1, NCOR2, RECQL4, NUDT15, PLEKHA1, TTLL12, MISP, HS6ST3, HNRNPAB, CITED4, MRPL47, EVPL, CKS1B,
MRPS18A, SVEP1, PPIF, FGD3, SLC45A4, PLCXD1, AKAP8, RALB, PTGR3, NCBP2, PACSIN1, PSMA7, GPR39, OBI1, AMOTL1, PSMD2, BIK, BCAP31, ANKRD52, TMEM184A, BEX3, PRDX1, HOXB3, SRMS, HR,
CLCC1, PSMC2, MTERF3, DCAF13, NCAPH, APOBEC3B, SHARPIN, CPOX, DDX23, MSH6, SLX1A, NOM1, NEK2, SLC67A2, NCKAP1, INTS6, INAVA, DEDD2, ARL6IP4, PROSER2, RPS11, CRB3, PHB1, AUP1, CNNM4,
PXDN, TEDC1, COLEC12, OSBPL2, CBX1, PSMD1, TINAGL1, MARCHF4, COA1, ZNF48, SLC25A3, DCTD, FAM110C, DPY30, ZBED4, TCOF1, FMNL1, HSF1, PDLIM2, HSPD1, CRISPLD1, SLC7A1, DYNC1H1, LGALSL, PUF60,
HOXB6, SCRIB, CHCHD2, PPP1CC, NDUFV2, PTDSS1, ZNF526, TRIB2, TSHZ1, GDE1, ZDHHC18, NCAPD2, ATP11A, SNRPF, EML4, NAA40, CTPS1, NUP37, CUL3, NGF, GRTP1, SNRPA1, NECTIN2, CENPK, PHF20L1,
PKP2, WDFY2, RPL21, MRPL44, NDUFAB1, MANSC1, CSNK1E, ACSL1, ISCA2, ANXA3, MPP3, AP1S1, PKIA, NUDT14, NDUFB9, PLCL2, PIK3C2B, SOCS5, TRIM62, PFKFB2, FZD7, BATF, DENND1A, MCOLN3, NSD1,
ABCD3, MAML1, ZFP36L2, MPRIP, MLF2, SNRPD2, POLE, MEAF6, CDCA3, CARD11, CDC42BPG, H3-3B, TNK2, SACK1H, METAP2, MAIP1, ARHGAP8, AAAS, SNRNP200, NEFH, LEMD2, PPP1R14B, PEDS1, ADAM22, YWHAB,
WWC1, NAA20, VCX3B, SMARCD2, RNF220, RNF26, TMBIM6, GAPDH, GRAMD2A, KRT8, CDC42BPB, HMBS, CEBPB, CMC2, SLCO3A1, B4GALT4, SLC1A1, ECT2, CRYZ, EZR, GPR137, GHITM, REXO2, STK26, B4GALNT1,
LTBP3, ANKRD9, RHOF, LRRC8D, CSDE1, SUCLA2, EIF4E2, RNF4, RAD51AP1, OVOL1, MMS22L, ERCC3, CLSTN1, METAP1, SPINT1, LAYN, MST1R, IL18R1, COX7B, TGM2, IL20RA, SSRP1, FIRRM, AHSA1, ZNF664,
VAPB, ZNF7, RAB3B, EXTL2, BLM, INHBB, STARD7, KRT7, WNT7B, M6PR, RPS7, ARHGEF5, MRPL51, RRM2, PRDX5, ARL17B, CUL1, SMAD6, EMG1, PAX6, NEK3, PTGES3, POLD2, HNRNPUL2, RHPN2,
MAEA, FEN1, SLC44A3, CPTP, MRPL38, PDS5B, KIAA1549, FAM149A, MAF1, ARFGEF3, HJURP, KANK1, LRRC1, NRARP, USP8, PLAGL1, AKR1B1, KCNK2, SIX2, PCBD1, SLC1A3, CSAG1, MOB3C, RBX1, NFYC,
HAT1, CDCA7, RCC1, UBE2N, FOXJ2, GFUS, STEEP1, ZDHHC23, UBE2T, ETFA, ESD, IGFBP6, UBE2J2, MFSD11, IVL, DHRS3, SUGT1, SRSF2, MRPL40, ITPKA, ANKMY1, CAPN1, PTPMT1, SRGN, SCD5,
U2AF1, RPP38, KNSTRN, LAMB1, MAGEA12, LBR, SEMG1, AHCYL1, MAGEA4, BAG5, TBCA, CYB561D1, TGFA, IPO8, SLC29A1, AGO2, SUPT5H, NACA, ELOVL1, CDT1, AKR1B10, MSH2, RHNO1, ASB7, CDC50B,
TIGD5, MNS1, OLA1, AP1M2, AIFM2, SLC52A2, HDAC7, ITGA6, GLB1L2, LMTK2, SENP2, LIME1, BSCL2, ADAP1, LAMA4, CLDN9, CBR3, FUS, EGFR, VPS36, PSMB1, ICA1, SLC37A1, MAP3K5, DTX4,
COX6C, MAGEA3, FCF1, SLIRP, PPP4R3C, GABRE, RAB1A, RPS19, CUL4A, MRPS31, UGT8, GPALPP1, MRPL30, ATP5F1C, EPB41L4B, SMARCE1, DDX20, MAGOHB, ATXN7L3, PHGDH, AIF1L, TMEM54, NPC2, ACER2, ISCU,
MRPL23, RPS12, GTSE1, TK1, CORIN, EIF5, AAMP, SPTBN1, RBIS, ESPL1, ZNRF1, EML6, TRAF7, POLR3K, TMEM41A, KCNN4, B3GNT2, ABHD2, ASPNAT, ACTL6A, MESP1, SOX15, TRIOBP, CAPZA1, ALG11,
PRMT2IP, CHMP4C, SH3BP1, MED29, RPL30, STRA6, IGFBP4, CNOT11, NAPRT, NELFCD, ENPP5, SAMD4B, KLC1, ABCF3, TXNL4A, ARAP2, EME1, TONSL, BRCA2, COASY, NDUFA10, SAMD10, XRCC5, PUS1, C1orf174,
IRF3, EFL1, ALAS1, CALM3, WWC3, CAMK2G, FARSB, SNRPE, SLC25A12, WDR76, HACL2, ENPP4, GOLGA7B, CCT2, FBXL6, NUP35, METTL21A, ESRP1, LRRC42, LRFN1, GSK3A, BRD7, SSU72, SVIL, PSMC3,
TMC6, WDR20, KDF1, PAQR7, RPL8, POLR1D, TRMT11, ST14, ZNF623, ZNF22, KIF2C, CAMKK1, NUP107, DNAJC9, HOOK2, ETV5, MAB21L4, SMIM29, PSMB7, LDAH, ASAP1, TANK, KMT5A, IQANK1, MFF,
TXN2, PRKCG, CMSS1, MLPH, HRNR, FAF2, HEBP2, ANK3, EXOSC9, GIPC1, INSYN2B, NRROS, MAP2K3, ISYNA1, LARP7, AKR1C3, DENND2D, HPDL, HNRNPL, SEC61G, TEAD4, SARS2, PCDH1, SYMPK, DIPK1B,
ZNF574, TIPIN, ASF1B, EFCAB14, SLC5A6, RAB20, SORCS2, TMEM185B, HDAC2, TPD52L1, WAC, KRT19, UGT1A7, GID8, FAR2, CAPN10, KLF5, CSF2RA, SLCO4A1, OGDH, EED, KPNA3, SATB1, FFAR4, ARRDC1,
C19orf47, ELAVL2, B4GALT5, TNFSF15, SPCS2, ASAP2, HMGB3, TACC3, SLC19A1, GPATCH8, ZDHHC5, GSDMD, CDC7, BOLA3, GALNT6, SORD, SYK, SLC33A2, POLR2J3, ESYT2, ATP6V0A4, PRKAA2, EPHA1, COX14, CHCHD10,
CANT1, PYCR2, RIMKLA, SLC25A5, TBC1D1, MARVELD3, RPS16, RNF2, IFT54, REPS1, PLAAT3, DAND5, KYAT3, ATP5MC3, WDR90, PNO1, NFE2L3, P2RY1, ARAP3, JPH1, BCAS2, ANXA11, MTMR1, RPL13A, HOXC13,
RMND5B, MAPK13, GABPB1, ALX1, FOXA1, NUCKS1, NUP50, C6orf132, USP5, TMEM39B, GTF3A, VOPP1, RPAP3, VWDE, PPIA, JPT1, ITGBL1, NAPSA, SHANK2, TIMM17A, MFHAS1, MACROD2, ORC6, MRPL46, PRIM1,
NCEH1, TOE1, UBE2A, MYH15, PYDC1, EBAG9, CDCP1, LSM6, DAZAP1, RNF208, MTARC1, HSD3B1, MSRA, IPPK, CDK2, KDELR1, LAMC2, RPP25, ELF4, ATXN10, PGAM5, CHRAC1, POLD3, FBP1, MMACHC,
TIRAP, MGMT, EBPL, RAD21, PPP1R7, SH3TC2, ANAPC7, PTK2, RAB7A, COX7C, NDC1, HMGB2, SH3RF3, PRR15, NDUFA9, PARVB, TFG, MRPL20, ATF4, WBP11, THAP4, CKAP2, HMGB1, DNTTIP2, NHSL3,
CMC1, FSTL5, PIH1D1, PRPF40B, COA8, PALD1, PCNA, MRPS23, CIAO2A, ABCC2, TCF20, NT5DC1, CHD4, YLPM1, FYN, MAPKAPK3, SLBP, PPP1R26, NUP210, TBX6, AKT1S1, NDUFA12, ADCY8, NFATC2, ATP5PB,
KIF22, FANCI, MAGEA2B, NT5DC2, RPS6, MTFR2, PRC1, TWF2, LMNB1, SLC1A6, UTP18, BNIP1, PBX2, ESX1, TPI1, MTA1, NRP2, BHLHE41, PSRC1, SAE1, MPV17L2, PICK1, CACNG6, FAM131C, POLR2H,
SH3BP4, PCGF2, PARL, ETNK2, FLOT1, DOCK9, CCT7, CPAP, PTPN6, DMAP1, ANKLE2, RPS24, TTF2, ABCG1, ZNF503, PLEKHG6, EML2, POLR2K, ZFYVE21, ACOT11, SP3, PSMA2, MROH6, QPCT, LAD1,
SAC3D1, CDC123, POLR3B, C6orf15, SAMD1, RANGAP1, MFSD6, CHEK2, GALNT14, PSMA4, VASP, RBM15, MEST, RBM10, TRIM7, AFAP1L2, MAGEF1, DNAJC15, RPA3, TAF4, CCNO, SULF2, COPS7A, RNASEH2B, RAB12,
NDUFC2, LSM14A, ADCK2, LDHB, NDUFB3, SMG7, CDC25A, KNOP1, MCF2L, ALDH16A1, LARP1, SLC49A3, FIBP, UGT1A4, HSPE1, RAPGEF5, CLN8, SFSWAP, STIP1, MRPL13, PPP5C, NIPSNAP2, CPSF1, FARP1, PPIH,
MGAT4A, MREG, CALM2, RRP7A, MCM10, TMEM125, LAMA5, DGAT1, FA2H, AKT2, PACSIN3, RNPS1, DHFR, GDI2, IGSF3, EIF4A3, PLGRKT, CELSR2, SLC71A2, BARD1, ZFTRAF1, POMT2, NIF3L1, ZFP64, GRWD1,
TECPR2, TRAF3, FOCAD, FAM107B, TTC7A, VCX, MRPS5, SMG9, RBFA, C1D, LARP4B, SPAG1, SH3RF1, SMIM22, U2AF2, SIM2, ADRA1B, EIF1AD, ETHE1, THOC3, ANXA7, TDRD15, RNF114, DEK, BCAR3,
LASP1, ZNF710, RAN, SLC29A2, TRPS1, TYRO3, VPS72, WDR74, NUAK1, FAM174B, NUP205, HMGA1, DHX15, MGST1, HSP90AA1, TIMM21, FAM20B, ATP5F1E, NDUFAF4, ATXN7L3B, MTERF4, PRPF38B, HNRNPA2B1, TALDO1, D2HGDH,
PTTG1, ATP5MJ, ATP5PD, RPL6, ITPRID2, USP35, PGRMC1, FMC1-LUC7L2, GALNT12, MAGEC1, STN1, AFG3L2, ATG101, BUD23, CGN, DYNLL1, SEMA4D, HNRNPUL1, RAB25, CCT4, PPP2R1B, KICS2, ADCY6, IGFBP2, CHST11,
UBE2E3, UGT1A10, SPRED1, TTC22, RIPK4, PLBD1, ARHGEF19, SF3A3, RBBP5, ANKRD33B, ACP7, H1-0, MYO19, RPL4, PPAN-P2RY11, ERH, EIF3H, CLASRP, ACAP2, PEX5, MIF4GD, RHPN1, VEZT, PCYT1A, SLC39A4,
ATG4B, TSPYL5, ZNF384, PLAA, ANTXR1, PTPN20, PSMD11, INTS11, COX7A2, PSMD9, NALCN, SNU13, PCSK6, ESRRA, KLF4, TFDP1, KIAA1755, SLC4A11, STOX1, EIF2B5, IGF2BP2, KIFC2, HGH1, LRIG1, RTCA,
FAH, GPSM2, ABHD11, RASSF3, PRKCQ, DDX46, PIP4K2C, VEGFC, MRPS35, TNFRSF21, UQCC3, SLC25A15, RAB35, HIPK1, MRPL14, NDC80, ZNF469, MCTS1, RNPEPL1, PELO, BMAL2, SPATA2, HMGN1, RPUSD2, AFTPH,
DCAF8L2, ARID3B, ZC3H13, XK, EXOSC7, JAG2, CACYBP, CTSV, UBE2F, FGD6, PHKG2, PGCKA1, EXOSC8, IGF2BP1, BIN1, HDDC3, MRPS17, TXNDC9, PSME3IP1, CPT1A, TMEM140, ATP5F1B, BAIAP2L1, MYL12B, ATP6V0B,
AMIGO1, RPS8, RHEB, SESTD1, EPHX3
